NAP1L3
Homo sapiens, CM4AI KOLF21J CRISPRi Gene Perturbation Atlas, Harmonizome

Up-regulated genes (245):
UBL5, NOTUM, REELD1, SLC4A1, CD22, AGBL1, KCNJ5, CEACAM8, IL1B, IGIP, ADGRG3, NPC1L1, THRSP, TTC16, GPT, HBM, EIF3CL, ETV3L, ST6GALNAC1, PARP15, PCDHGC4, WNT8A, PRSS22, NHLRC4, GLYATL2,
PSMD6, OTOP2, TEX19, WNT7B, LMX1A, AWAT1, BTLA, CYP4F12, ELOA2, SIPA1L2, PCDHGA9, WNT10B, RRP9, ASCL2, ADAM18, GLYATL1B, DEFB131B, FNBP1, GFRA1, NLRP9, SDR16C5, TMEM238L, MBD2, EEFSEC, EXOC3L2,
ANGPTL3, CD300LG, CCNI2, MKRN3, SCARA5, CD300LF, OR6J1, SMPX, DMRTC1B, DEFB108B, GPR87, ZNF564, CPSF4L, SPATA4, SERPINB7, GAD2, CHRND, CCT4, ABCA8, KCNE2, NLGN3, P2RX3, CYP3A4, RHOJ, MFGE8,
EDDM13, NCMAP, TOMM20L, TMOD2, NYAP2, TYROBP, HEBP2, GLOD5, ALOX15B, ZNF541, ALDH3B2, ROBO4, SAMD15, SLC23A3, MAPK13, RHCG, GSG1L2, FANCE, FOXG1, ALAS2, RGS3, CYS1, TAS2R5, CXCL1, CELF2,
PCDHGA1, CIMIP6, CNR2, FCRL5, CPZ, ABCA4, H2AC11, EOMES, PON1, ANKRD61, MUSK, TTYH1, RNF222, UNC119B, KLRF2, FGFR1OP2, EPB42, FAM187B, LPO, PPP1R14C, PSKH2, SPMAP2L, ASIC3, GSTP1, PIWIL1,
TCERG1L, CCIN, PIGZ, DKK1, PEX10, LSP1, OGG1, MBOAT4, GOLGA8N, SMIM43, GABRA6, C1orf105, SLC5A11, DCAF4L1, GSTT4, SAMSN1, GFRAL, MOV10L1, OTOP3, ERBB4, MYBPC3, AMER2, LY6H, TEX38, MYOCOS,
MMP13, CLPTM1, OR13G1, CSNK1G2, CST4, PHRF1, CACNG3, INSYN2A, TBC1D21, OR52E5, DERPC, ARMCX5, GPR50, CARD18, RRP15, CBX8, NPR3, TTC36, CSRNP2, UPK3A, OR6B1, ALDH3B1, CRYBA1, PRDX5, SEL1L2,
SLC22A7, TCIRG1, SERPINB8, SUDS3, OXA1L, ZNF430, CSDC2, NTN5, VWA5B2, PCDHA7, PAX3, COL11A2, VTCN1, OR5V1, LELP1, MDFIC2, DRAP1, TIGD3, FXYD6, NR4A3, FBXO16, MCHR1, UCP1, UPK3BL2, IFIT2,
C1orf115, C9orf152, VSX2, C1QTNF8, SLC36A2, TMEM156, TNNI2, COL6A5, POSTN, HNF4A, NME5, RSAD2, FGF17, NSFL1C, SPATA9, CFAP418, PAPPA, CISH, FOXE3, MTARC1, METTL8, WDR87, COL17A1, GBP3, GPD1L,
ZNF556, DUSP5, PITX3, TSLIG3A, TCN1, C8orf48, ACTL8, PPEF2, PITX2, TMEM177, TIMD4, CFAP73, ITGB3BP, SLC22A25, H2AZ1, ZMYM3, WDR53, STEEP1, TIMM8B, FGF10
